CRCGN015_MCF10A.TP53.M_24H:G16
Homo sapiens, Harmonizome dataset Carcinogenome Chemical Perturbation Carcinogenicity Signatures

sirolimus 10.0 um perturbation at 24 h in MCF10A.TP53.M (Carcinogenome)

Set type: small molecule perturbation
Association: gene-small molecule perturbation associations by differential expression of gene following small molecule perturbation
Measurement: gene expression by L1000 assay

Increased expression (146):
- PNKP (polynucleotide kinase 3'-phosphatase)
- TXNRD1 (thioredoxin reductase 1)
- CNPY3 (canopy FGF signaling regulator 3)
- KLHL21 (kelch like family member 21)
- P4HA2 (prolyl 4-hydroxylase subunit alpha 2)
- SQSTM1 (sequestosome 1)
- FHL2 (four and a half LIM domains 2)
- POLD4 (DNA polymerase delta 4, accessory subunit)
- CTSL (cathepsin L)
- HMOX1 (heme oxygenase 1)
- RBKS (ribokinase)
- SCCPDH (saccharopine dehydrogenase (putative))
- HMGA2 (high mobility group AT-hook 2)
- PRAF2 (PRA1 domain family member 2)
- SQOR (sulfide quinone oxidoreductase)
- ST6GALNAC2 (ST6 N-acetylgalactosaminide alpha-2,6-sialyltransferase 2)
- IL1B (interleukin 1 beta)
- RELB (RELB proto-oncogene, NF-kB subunit)
- LRP10 (LDL receptor related protein 10)
- CXCL2 (C-X-C motif chemokine ligand 2)
- IER3 (immediate early response 3)
- PYCR1 (pyrroline-5-carboxylate reductase 1)
- FOSL1 (FOS like 1, AP-1 transcription factor subunit)
- ZNF205 (zinc finger protein 205)
- GLRX (glutaredoxin)
- GOLGA3 (golgin A3)
- NFATC3 (nuclear factor of activated T cells 3)
- CDCA4 (cell division cycle associated 4)
- GCLM (glutamate-cysteine ligase modifier subunit)
- GABARAP (GABA type A receptor-associated protein)
- ELAVL3 (ELAV like RNA binding protein 3)
- LAGE3 (L antigen family member 3)
- MAFG (MAF bZIP transcription factor G)
- ZNF358 (zinc finger protein 358)
- FAH (fumarylacetoacetate hydrolase)
- TNIP1 (TNFAIP3 interacting protein 1)
- LIF (LIF interleukin 6 family cytokine)
- TPD52L2 (TPD52 like 2)
- SERPINE1 (serpin family E member 1)
- DECR1 (2,4-dienoyl-CoA reductase 1)
- DUSP4 (dual specificity phosphatase 4)
- ATAD3A (ATPase family AAA domain containing 3A)
- PTOV1 (PTOV1 extended AT-hook containing adaptor protein)
- DUSP6 (dual specificity phosphatase 6)
- SPG7 (SPG7 matrix AAA peptidase subunit, paraplegin)
- ACTR10 (actin related protein 10)
- STUB1 (STIP1 homology and U-box containing protein 1)
- MNT (MAX network transcriptional repressor)
- TLCD3A (TLC domain containing 3A)
- F3 (coagulation factor III, tissue factor)
- STX1A (syntaxin 1A)
- MYC (MYC proto-oncogene, bHLH transcription factor)
- TRIM8 (tripartite motif containing 8)
- PIGP (phosphatidylinositol glycan anchor biosynthesis class P)
- MFHAS1 (multifunctional ROCO family signaling regulator 1)
- DCBLD2 (discoidin, CUB and LCCL domain containing 2)
- EVA1B (eva-1 homolog B)
- TMEM50A (transmembrane protein 50A)
- ITGA2 (integrin subunit alpha 2)
- EGR1 (early growth response 1)
- DVL1 (dishevelled segment polarity protein 1)
- P3H3 (prolyl 3-hydroxylase 3)
- CYP24A1 (cytochrome P450 family 24 subfamily A member 1)
- AGR2 (anterior gradient 2, protein disulphide isomerase family member)
- CHMP4B (charged multivesicular body protein 4B)
- TSPAN4 (tetraspanin 4)
- CASP7 (caspase 7)
- RALGDS (ral guanine nucleotide dissociation stimulator)
- KDSR (3-ketodihydrosphingosine reductase)
- TIMM9 (translocase of inner mitochondrial membrane 9)
- SIRT1 (sirtuin 1)
- ANXA5 (annexin A5)
- SPX (spexin hormone)
- NRDC (nardilysin convertase)
- ABCG1 (ATP binding cassette subfamily G member 1)
- P3H1 (prolyl 3-hydroxylase 1)
- CXCL3 (C-X-C motif chemokine ligand 3)
- MCUR1 (mitochondrial calcium uniporter regulator 1)
- COL7A1 (collagen type VII alpha 1 chain)
- TERF2IP (TERF2 interacting protein)
- GALE (UDP-galactose-4-epimerase)
- MORN1 (MORN repeat containing 1)
- TXLNA (taxilin alpha)
- NQO1 (NAD(P)H quinone dehydrogenase 1)
- PAMR1 (peptidase domain containing associated with muscle regeneration 1)
- SNX6 (sorting nexin 6)
- AKR7A2 (aldo-keto reductase family 7 member A2)
- SIL1 (SIL1 nucleotide exchange factor)
- COQ8A (coenzyme Q8A)
- DKK1 (dickkopf Wnt signaling pathway inhibitor 1)
- MUC5AC (mucin 5AC, oligomeric mucus/gel-forming)
- ITM2B (integral membrane protein 2B)
- BCAP31 (B cell receptor associated protein 31)
- GAA (alpha glucosidase)
- FUZ (fuzzy planar cell polarity protein)
- CBR1 (carbonyl reductase 1)
- ARID4A (AT-rich interaction domain 4A)
- ITGB5 (integrin subunit beta 5)
- CHMP7 (charged multivesicular body protein 7)
- ADGRD2 (adhesion G protein-coupled receptor D2)
- BTBD3 (BTB domain containing 3)
- WIF1 (Wnt inhibitory factor 1)
- ERCC2 (ERCC excision repair 2, TFIIH core complex helicase subunit)
- IQCC (IQ motif containing C)
- MMP1 (matrix metallopeptidase 1)
- HSPA1A (heat shock protein family A (Hsp70) member 1A)
- TMEM260 (transmembrane protein 260)
- ANO10 (anoctamin 10)
- KCTD17 (potassium channel tetramerization domain containing 17)
- GRN (granulin precursor)
- MEA1 (male-enhanced antigen 1)
- ABCC5 (ATP binding cassette subfamily C member 5)
- IGF2BP2 (insulin like growth factor 2 mRNA binding protein 2)
- FKBP10 (FKBP prolyl isomerase 10)
- HSPA8 (heat shock protein family A (Hsp70) member 8)
- CALU (calumenin)
- LAMC2 (laminin subunit gamma 2)
- DHPS (deoxyhypusine synthase)
- SLC2A10 (solute carrier family 2 member 10)
- SNAPC2 (small nuclear RNA activating complex polypeptide 2)
- MAN2B1 (mannosidase alpha class 2B member 1)
- TCF15 (transcription factor 15)
- CUL7 (cullin 7)
- KIFBP (kinesin family binding protein)
- FURIN (furin, paired basic amino acid cleaving enzyme)
- PCNA (proliferating cell nuclear antigen)
- CDIPT (CDP-diacylglycerol--inositol 3-phosphatidyltransferase)
- FOXO4 (forkhead box O4)
- UGDH (UDP-glucose 6-dehydrogenase)
- CMPK1 (cytidine/uridine monophosphate kinase 1)
- LPGAT1 (lysophosphatidylglycerol acyltransferase 1)
- EGR3 (early growth response 3)
- ERP29 (endoplasmic reticulum protein 29)
- VTA1 (vesicle trafficking 1)
- RPN1 (ribophorin I)
- MOK (MOK protein kinase)
- HDLBP (high density lipoprotein binding protein)
- DRAP1 (DR1 associated protein 1)
- CD55 (CD55 molecule (Cromer blood group))
- TPCN1 (two pore segment channel 1)
- NDE1 (nudE neurodevelopment protein 1)
- POMT2 (protein O-mannosyltransferase 2)
- OSGIN1 (oxidative stress induced growth inhibitor 1)
- POMK (protein O-mannose kinase)
- CCDC71 (coiled-coil domain containing 71)
- ZC2HC1A (zinc finger C2HC-type containing 1A)

Decreased expression (191):
DDIT4, MSMO1, CAB39, HAT1, PRR15L, HSPB1, TSC22D3, INSIG1, ALDOC, DERA, HEATR1, HSD17B11, JMJD6, TUBA4A, DHRS7, ELAC2, PSRC1, ITGAE, INTS12, MAPKAPK3, NLRP2B, MTERF3, NSDHL, ZNF274, ACAA1,
RPA3, S100A4, C1QBP, PIK3R3, PLEKHF2, RNF111, CAPN1, SS18L2, GTPBP8, TIGAR, NDUFS3, B3GNT2, HERC6, NOL11, CYP51A1, SYNE2, SMNDC1, LBR, GTF2A2, NDC1, PRKAG2, DBF4, TCF21, GRWD1, KLK8,
SRFBP1, CCNB1, DHCR7, NUP160, IDI1, ZNF184, HBE1, PTGER4, P2RY2, MED21, OIP5, SLC25A12, RNF208, GPD1L, SC5D, FASTKD3, FAM117A, PRR13, PARPBP, HMGCS1, GDE1, HPGDS, EHD4, ANAPC1, NOP10,
EFNA4, DCAF17, HOXA1, RNF38, MYBL2, BFSP2, EPHA1, SOAT2, HIP1, MRPL44, MEIS2, MED28, DHX35, MTO1, SCD, RNF139, CYP4F8, CASKIN2, HMGCR, ZDHHC13, PEX13, ELOVL6, ZNF263, ACLY, NOP16,
ARHGAP15, RGS2, ABCC8, KRT24, OXSR1, RPUSD2, STK17B, TK1, ABT1, STK38L, KLHL7, ANKRD27, INPP4B, AGL, PPID, INTS8, FCER1A, NAT10, MAD2L1, RGS1, GPR87, ATP1A3, NOC3L, MFAP1, UCHL5,
SCN7A, FGF7, SLFN12, PANX1, FOXI1, CCNC, NXT1, SCGB1D1, SNRNP40, ERCC6L, TRIM52, APOC3, CCDC88C, ZFP36L2, ARFGEF1, LCT, APOBEC1, ZNF394, DUSP11, ZNF35, SLC3A1, RMDN1, INTS15, E2F5, PER1,
SESN1, USP39, G3BP2, VPS28, VPS33B, TENT5C, BNC2, PYDC1, WDCP, DPM1, APOH, PPP1R3C, PEX3, TMEM126B, GPD2, FBXO41, STAP2, MYH10, MRPL49, ITPR1, TXNL4B, ACACA, CCNA2, EIF1B, MS4A2,
MTUS2, ZNF557, PDZK1, LSM8, COPS7B, COL10A1, ERBB3, TMEM255A, POLR1F, ARMC7, VPS54, AUNIP, MAIP1, SLC30A10, SLC9A1, MRPS7
